SLAIN2
Homo sapiens, Harmonizome dataset LINCS L1000 CMAP CRISPR Knockout Consensus Signatures

SLAIN motif family, member 2.  (NCBI Entrez Gene Database, 57606)

Link: https://ncbi.nlm.nih.gov/gene/57606
Set type: gene perturbation
Association: gene-gene associations by differential expression of gene A following perturbation of gene B
Measurement: gene expression by L1000 assay

Increased expression (249):
CD40, NFATC3, ANO10, BIRC3, PDZK1IP1, LY6D, MX1, MLPH, S100P, AKR7A2, TACSTD2, SERPINB9, CALML5, AMDHD2, S100A12, EEF1A2, S100A7, NELL2, LCN2, SERPINB4, ANK2, LY75, KRT1, CCL5, IGFBP4,
ITK, CCR7, ISG15, MSMB, ENTPD1, GALC, RUNX3, BANK1, SORD, CEP15, HSPA8, LCP1, LCK, CYP4B1, CRISP3, FDXR, GZMA, GOLM1, ACTA1, IL32, NLRP2, NKG7, XCL1, ARNT2, FLNA,
XIC, CSTA, TARP, DEFA4, CXCL13, DES, LTF, RHOF, DSG1, HOPX, P3H2, RFTN1, C1orf115, JAG1, HSPB8, FGFR1, GUCY2C, SERPINB3, TFF1, RASGRP1, INAVA, HPGD, JCHAIN, CTSH, HLA-DPA1,
KRT16, ATF3, IL2RB, CD3D, IFI44, TCEAL9, SFRP1, PIK3CD, RNF144A, TTN, GSTP1, NCF2, DHCR24, SLC4A1, CEACAM6, HTATIP2, TFRC, ACOT7, PIP4K2A, QPCT, SLAMF7, CCL4, CADPS2, TNNC2, SRGN,
TYRP1, CST6, HERC5, CD1C, EGR2, PCGF2, LORICRIN, TSPAN8, RAB38, TMC5, NFE2L3, POLG2, MYBL2, ARG1, STUB1, TEAD4, FABP7, GPR171, CXCL1, FOSL2, CXCL5, IFI35, FBP1, PALLD, RHCG,
WNT5A, MAGEA3, LYPD3, GZMK, PACSIN2, CALML3, NDRG3, AKR7A3, RNF187, TFAP2C, C7, MAL, ACAP1, AKR1B10, IRS2, CXCL12, SLC7A7, ALAS2, ADGRE5, DLK1, PSMB9, CXCL9, EPHX3, TSPYL5, FGG,
TUBB2A, SLURP1, ACP5, ORC1, STAT1, AGR2, ERAP2, CCL22, ANXA6, CTSW, GBP1, SLAMF1, SEC24C, PDE4B, AHSP, FTO, PI3, TMEM45A, NBL1, DNMT3A, CAMP, GPM6B, UBE2G2, TP53I3, NEFH,
DHRS2, GPR65, SLC1A1, PLA1A, LTB, ACP3, TCAP, AP1M2, SOAT1, HERC6, PRKCA, DDX60, COQ8A, SELL, ATP6V0D1, PRUNE2, FOXL2, ADRA2A, POU2AF1, FTSJ3, BTN3A2, MMP7, ICAM2, TNNC1, KRT2,
ARG2, MX2, RRM2, NQO1, GM2A, COL9A2, NR4A1, IRF8, GALNT6, PMEL, HLA-DRB1, PRPF6, CLCA2, NTRK2, MTG1, MAGED1, TNS1, YTHDF1, FKBP4, RUSC1, TYRO3, MARCHF8, PLBD1, PIEZO1, THBD,
MYL2, LGALS2, AACS, SMCO4, SPOCK2, USP36, AQP3, AKAP12, COL21A1, TTC3, FSCN1, CXCL6, PHB2, CDC42EP4, LGALS1, ALDH3B2, HLA-DMB, WWOX, TCN1, VWF, FANCA, KMO, RRP12, DSC1

Decreased expression (250):
GNAS CASP2 MAP7 GLUL CNOT4 CTSZ TIMP3 AREG EIF5A ADM EIF2S3 PCK1 COBLL1 AUTS2 TIMM22 VSIG4 CHEK2 SCRG1 SCD5 HNRNPL CTSB PLOD2 PTPRD IGFBP5 PERP
ACKR3 AKR1C3 SLC1A3 POLR2D SLC26A2 PRKAR2B THBS2 AKR1C2 TNFAIP6 TMEM47 VTCN1 DEPTOR NDFIP1 ANGPT1 AGAP1 FOXD1 KRCC1 ACTB COMP FNDC3B CD14 KRT23 ST18 CKS2 SNRPG
ARHGAP32 ARHGEF12 ACOT13 AKR1C1 ANXA1 MBD2 PLIN1 RAD21 SSBP1 CEPT1 KANK1 BRD2 PLA2G2A BBX MMP1 FABP1 TMEM126B CAPZA2 SPIN1 HPGDS PHACTR2 SNX11 KHDRBS3 CNOT7 KIF1A
PPP2R2B SELENOP GGH DARS1 PLPPR1 CEL SELENOT LECT2 CELP PROM1 TRMT112 GUSBP3 KRAS CLU TMEM158 LIMS1 FNBP1L SCARB2 TPD52L1 TNC LMO3 F3 NDUFV2 CCNG2 NDUFB6
ALDH8A1 PRRG1 UBA6 IFRD2 TFPI RBM34 ANKRD12 GUCY1A1 BAZ2B SPINK2 CFI SEPTIN11 MAPT NDUFAF3 CTNNB1 NRGN WASF1 ASPH S100A8 STOM VAV3 TAC1 NOX1 SAR1B ING3
MRPL13 STMN2 SRSF10 SERPINF1 GPR88 SLC6A1 CNIH1 RBX1 MRPS30 LPAR1 CD163 LOX WASL AQP1 RBBP4 CDO1 PPP3R1 ENPP1 GGPS1 RPRD1A SLC35D1 LGR5 TDP2 FKBP5 RIDA
RAB14 NPTN ELOVL2 AMACR DPYD BTF3P11 LAMTOR3 MAN1A1 NRN1 MBL2 MPPED2 MFAP5 C1QTNF3 NFAT5 COX7A2 NPM3 SSX2IP ERGIC2 HCRTR1 MRPL22 NFATC1 TXN CP GPR37 ZSCAN18
SC5D PIGR SLIT2 PPP1R1A CD200 AMH ATP8B1 MRFAP1L1 NCOA2 IL13RA2 CTSD BANF1 SPINK1 TOPORS CAMK2B SLC25A14 C21orf91 PLEKHB1 KRT17 REEP1 FBN2 MOB4 ABCA1 CUL1 MS4A4A
HACD2 IGFBP6 MN1 EIF3E ANKRD10 ACYP2 HIPK3 IRF2 CERT1 YIPF5 SPTBN1 EIF1AY PCDH9 MAN2A1 ITGA6 EFR3A HILPDA CD58 SQLE EMP1 GSTO1 OR7E14P EFNA1 PPIG SORBS1
HOXD1 SLC12A2 GPX1 RUNDC3B EIF5B SPP2 MPZL2 TVP23B PTK2B OPHN1 GABRA2 SDC2 LUM METTL5 NUTF2 PPARG SERPING1 SELENOF PDP1 UAP1 CD164 SPON1 TMEM260 SNX7 MAOA
